Organism: Homo sapiens
Source: Enrichr library LINCS L1000 Chem Pert Consensus Sigs
Set type: genes differentially expressed after treatment with a drug or compound
Resource: https://maayanlab.cloud/sigcom-lincs/#/Download

Up-regulated or higher (245):
TRIB2 DLK1 NES ZNF83 REV3L ROPN1B ZMIZ1 ATP5MC1 GPRC5B ACTG2 SEC14L1 CAPN3 MTCL1 ELF5 C1S LAP3 PDIA4 KRT1 HAL SLC26A3 GPER1 SNCA PCNA ZMYND8 ESRP1
HSD17B2 LRRC17 NID1 HOPX SCGB2A2 NAV3 KANK1 RPS4Y1 CASP2 ITIH2 PMEL CEACAM1 THBS2 RBP1 MYOF IFI6 LGALS3BP RRS1 CYC1 TSPAN7 MX2 GREB1 ZFPM2 DKK2 FABP4
DDX3Y MAGED1 PPARG CD36 LY86 VDAC1 CTSE FGF9 C7 CCL8 PLEKHF2 EDRF1 LAMP5 NTRK2 SCRIB OAS1 CCT5 CCDC69 SORL1 F2RL1 KLK8 CXCL14 SCGB1D2 RBM6 PTPRZ1
A2M IKBKE SYNM DSP GTF3A RBM26 TYR SERPINA5 KAZN SMARCD3 FXYD3 WT1 ANOS1 ZNF586 PRDX2 SPRR2B AMIGO2 SPARC COL5A2 GAS7 TBC1D4 LRP4 BTBD3 FABP1 VPREB1
XAF1 AADAC SCUBE2 PUF60 AEBP1 GLRX5 SH3YL1 KIF14 TF COL3A1 STAR DNTT IGLL1 GOLGA8H PARP4 SEMA5A IGFBP2 ESR1 TFRC AK4 ZMYM3 CRABP1 LRRC37A3 QPRT CLIC5
HPGD MACF1 MRPS30 UCK2 EPCAM HOMER1 HS3ST1 NPIPB3 ADAM10 OAS3 ERAP2 FABP7 NELFCD MARCKSL1 ITGA4 SLC2A6 HK2 TFAP2C MLLT11 FZD6 ITM2C ERMP1 MCUB EIF1AY HHEX
ADA CCNF RPIA C2CD5 KLHDC8A PHF11 CLU ETS1 HERC5 KDM5D GYG1 NRN1 PTGIS VWA8 ADGRG2 TRIM22 TRAF3IP2 ACTA2 PBX1 GJA1 STC2 ZMAT3 HBB HNRNPA3 COL1A2
LHFPL6 RUNX1 FAH CDH1 ST3GAL5 OXTR CA2 AQP1 NCALD ACAA1 RSAD2 SPARCL1 MTERF3 CXADR CFH TIA1 RHOH GOLGA8A KRT23 BNIP3 LY6E SRSF5 GNG12 PIK3C2B UNG
NID2 MYH10 CDCA4 USP6NL PLPBP E2F8 TRIM14 ZNF589 CDC45 CHPT1 KLK10 NSG1 GINS1 PDIA3 USP18 MYBPC1 FASTKD3 GLDC SELENOP MATN2 WWTR1 TCTA OAS2 CDC25A NR2F6
LAPTM4B HDAC1 SPRY2 PEG3 ORC6 HOXA5 RAB25 IGF2BP3 DIO2 TPD52 EIF3I BST2 RAB11FIP1 FST DCT DNAJA3 TENT4A TYRP1 LRIG1 ARHGEF6

Down-regulated or lower (249):
ACOT13 ACTN1 ACTR2 ALDH2 ANO3 ANXA3 AOC1 APOBEC3B AQP9 ARFGAP3 ARG2 ARL8B ARMCX1 ATF3 ATP11B ATP6V0E1 AXL BAG3 BASP1 BCL2A1 BICC1 BIRC3 BTG1 C5AR1 CASD1
CAVIN3 CCR7 CD14 CD74 CD83 CDC14B CDC42EP3 CEBPB CEMIP CEP57 CKB CLC CLCN4 CNN3 COL9A2 COMP CORO1C CPA3 CPE CREBL2 CRIP1 CRYM CSF1R CSTA CTH
CTSD CTSZ CUX2 CXCL12 CXCL8 CYP1B1 DDIT3 DEGS1 DIPK1A DIXDC1 DNAJB4 DNAJC6 DUSP2 EDIL3 EGR1 EHD1 EIF1AX ELL2 ENO2 EPHB2 EVI2A EYA1 F3 FADS3 FAIM2
FAM149A FAM171A1 FCER1G FLNA FOLR1 FOS FOXG1 FPR1 FSCN1 G0S2 GABARAPL1 GADD45A GATA2 GEM GFPT2 GLUL GNAI1 GNAL GPX4 HCK HERPUD1 HGSNAT HLA-DPA1 HLA-DQA1 HMG20B
HMOX1 ID1 ID2 ID3 IER3 IFRD2 IGFBP6 INSIG1 IPO13 IRF8 JAK1 JOSD1 JUN JUNB KCNAB1 KRT81 LAMB3 LEFTY1 LGALS1 LITAF LPXN LST1 LTB LYN M6PR
MAFB MAP4K4 MARCKS MEIS2 MFSD1 MMP9 MRPS16 NANS NAT1 NBL1 NCF2 NDFIP1 NDNF NDRG1 NFKBIA NFKBIE NINJ2 NKX3-1 NMU NOTCH1 NPC2 NR4A1 NR4A2 NRGN NRP1
OLFM4 OPTN ORMDL2 OSBPL10 OSBPL8 PDE10A PDE4D PDZD8 PEG10 PENK PER1 PER2 PEX11A PGAM1 PHLDA1 PIGB PIP4K2A PITPNC1 PITX1 PKM PLEK PMEPA1 PPM1H PRG2 PRKACB
PRUNE2 PTGDS PTGER4 PTPRG PTPRN2 PXN R3HDM4 RAB23 RBP4 REG1A REG1B REG3A RELB RGS1 RGS10 RGS2 RHOB RNF167 ROBO1 S100A10 S100A11 S100A6 S100P SC5D SCG2
SDC4 SERPINI1 SGMS1 SH3BGRL3 SIRPA SIX2 SLC25A46 SLC2A3 SLC2A5 SLC31A2 SLC3A1 SMC1A SNAI2 SOD2 SORBS2 SPINK4 SPOP SQSTM1 SRGN STC1 STEAP3 STK26 SYNGR2 TAGLN2 TBC1D9
TBL1X TCEAL2 TCEAL9 TCN1 TFPI2 TGFBI THBS1 TIMM17B TIMP3 TMEM123 TNC TNFAIP3 TNFAIP8 TNFRSF9 TPPP3 TSC22D1 TSC22D3 TSPO TUBA4A TYROBP WIPF1 WNT5B ZBTB38 ZFP36L1

Set: Acalabrutinib
